Set: CPD001 MCF7 6H-telenzepine dihydrochloride-10.0
Species: Homo sapiens
Database: Enrichr library LINCS L1000 Chem Pert
Set type: genes differentially expressed after treatment with a drug or compound
Resource: https://clue.io/

Up-regulated or higher (24):
- CAPNS1 (calpain small subunit 1)
- HTR3A (5-hydroxytryptamine receptor 3A)
- CTRB2 (chymotrypsinogen B2)
- RASGRF1 (Ras protein specific guanine nucleotide releasing factor 1)
- HESX1 (HESX homeobox 1)
- DPT (dermatopontin)
- CD80 (CD80 molecule)
- ATAD2 (ATPase family AAA domain containing 2)
- PLEKHJ1 (pleckstrin homology domain containing J1)
- BFSP2 (beaded filament structural protein 2)
- ANAPC5 (anaphase promoting complex subunit 5)
- DUSP1 (dual specificity phosphatase 1)
- BLOC1S1 (biogenesis of lysosomal organelles complex 1 subunit 1)
- CPNE6 (copine 6)
- CDIP1 (cell death inducing p53 target 1)
- LEPR (leptin receptor)
- APC (APC regulator of Wnt signaling pathway)
- SPR (sepiapterin reductase)
- IMPG1 (interphotoreceptor matrix proteoglycan 1)
- KPNA6 (karyopherin subunit alpha 6)
- ADAM23 (ADAM metallopeptidase domain 23)
- BLNK (B cell linker)
- DLEC1 (DLEC1 cilia and flagella associated protein)
- AKT3 (AKT serine/threonine kinase 3)

Down-regulated or lower (19):
- ATP5F1D (ATP synthase F1 subunit delta)
- CLIP1 (CAP-Gly domain containing linker protein 1)
- STK38 (serine/threonine kinase 38)
- CLEC1B (C-type lectin domain family 1 member B)
- ITGA8 (integrin subunit alpha 8)
- ALDOA (aldolase, fructose-bisphosphate A)
- ITGB2 (integrin subunit beta 2)
- ALDH9A1 (aldehyde dehydrogenase 9 family member A1)
- UBE3B (ubiquitin protein ligase E3B)
- ITGA6 (integrin subunit alpha 6)
- ALMS1 (ALMS1 centrosome and basal body associated protein)
- OR10J1 (olfactory receptor family 10 subfamily J member 1)
- FGA (fibrinogen alpha chain)
- MBNL1 (muscleblind like splicing regulator 1)
- SLC25A13 (solute carrier family 25 member 13)
- DKFZP434A062 (uncharacterized LOC26102)
- ATRX (ATRX chromatin remodeler)
- COPZ1 (coat protein complex I subunit zeta 1)
- MVB12B (multivesicular body subunit 12B)
